# BRD-K92428232_GSK-461364_HA1E_24_h_0.04_um

Organism: Homo sapiens
Source: Harmonizome dataset LINCS L1000 CMAP Signatures of Differentially Expressed Genes for Small Molecules
Set type: small molecule perturbation
Association: gene-small molecule associations by differential expression of gene following small molecule perturbation
Measurement: gene expression by L1000 assay

Increased expression (77):
REEP5, H2BC9, SCGB2A1, ACAA1, CLEC2B, KIF14, TWF1, NAT1, RPS11, EIF5B, ADD3, H2BC4, VDAC1, IGKV1-5, ID1, SLC26A2, STEAP1, IQGAP2, MALT1, NSA2, SOX9, PCDH9, SEC62, VCAN, ACACB,
LIMS1, PAPSS2, AURKA, HMGCS2, ALDH1A3, NT5E, PSMD4, SERPINA5, S100A7, H2AC6, ABCC4, MTA1, ZMYND8, ABAT, CFTR, EPHB2, FAM171A1, TCF4, METTL5, 1060P11.3, PDLIM5, SCGB1D2, ABCA8, MPPED2, JADE2,
SRP72, EDNRB, ZNF91, AKAP8L, CHL1, PPFIBP1, TARS1, BCHE, ERAP2, NAAA, LCN2, COCH, WSB2, LYPD1, SLC4A4, FABP4, ABCG1, SORBS1, COL15A1, COX11, GNA11, PFDN4, TGFBR2, ACSL5, HOXB7,
MERTK, IMPA1

Decreased expression (106):
- ADM (adrenomedullin)
- AHNAK2 (AHNAK nucleoprotein 2)
- AKR7A2 (aldo-keto reductase family 7 member A2)
- AKR7A3 (aldo-keto reductase family 7 member A3)
- ALDH3A1 (aldehyde dehydrogenase 3 family member A1)
- ASCL1 (achaete-scute family bHLH transcription factor 1)
- ATF3 (activating transcription factor 3)
- ATP1B1 (ATPase Na+/K+ transporting subunit beta 1)
- BANF1 (barrier to autointegration nuclear assembly factor 1)
- BTG1 (BTG anti-proliferation factor 1)
- BTG2 (BTG anti-proliferation factor 2)
- CA9 (carbonic anhydrase 9)
- CADM1 (cell adhesion molecule 1)
- CCL19 (C-C motif chemokine ligand 19)
- CCL2 (C-C motif chemokine ligand 2)
- CCNE2 (cyclin E2)
- CDCA4 (cell division cycle associated 4)
- CDK1 (cyclin dependent kinase 1)
- CETN2 (centrin 2)
- CFD (complement factor D)
- CLIC3 (CLIC family member 3)
- CLU (clusterin)
- COPS7A (COP9 signalosome subunit 7A)
- CREG1 (cellular repressor of E1A stimulated genes 1)
- CYB5A (cytochrome b5 type A)
- DDX3Y (DEAD-box helicase 3 Y-linked)
- DEPP1 (DEPP autophagy regulator 1)
- DRAM1 (DNA damage regulated autophagy modulator 1)
- DUSP5 (dual specificity phosphatase 5)
- ENO2 (enolase 2)
- ETS2 (ETS proto-oncogene 2, transcription factor)
- FABP7 (fatty acid binding protein 7)
- FIS1 (fission, mitochondrial 1)
- FOXJ3 (forkhead box J3)
- FRY (FRY microtubule binding protein)
- G3BP1 (G3BP stress granule assembly factor 1)
- GADD45B (growth arrest and DNA damage inducible beta)
- GLUL (glutamate-ammonia ligase)
- GPNMB (glycoprotein nmb)
- HILPDA (hypoxia inducible lipid droplet associated)
- HLA-G (major histocompatibility complex, class I, G)
- HMGCS1 (3-hydroxy-3-methylglutaryl-CoA synthase 1)
- HOPX (HOP homeobox)
- HSPA2 (heat shock protein family A (Hsp70) member 2)
- IER3 (immediate early response 3)
- IFITM1 (interferon induced transmembrane protein 1)
- IGFBP2 (insulin like growth factor binding protein 2)
- IGFBP5 (insulin like growth factor binding protein 5)
- IL32 (interleukin 32)
- IMPA2 (inositol monophosphatase 2)
- INSIG1 (insulin induced gene 1)
- IRF9 (interferon regulatory factor 9)
- JUN (Jun proto-oncogene, AP-1 transcription factor subunit)
- KDM5D (lysine demethylase 5D)
- KLF10 (KLF transcription factor 10)
- KLHDC2 (kelch domain containing 2)
- KLHL21 (kelch like family member 21)
- KRT7 (keratin 7)
- LGALS3 (galectin 3)
- LITAF (lipopolysaccharide induced TNF factor)
- LMCD1 (LIM and cysteine rich domains 1)
- LPCAT1 (lysophosphatidylcholine acyltransferase 1)
- LUM (lumican)
- LYZ (lysozyme)
- MAFF (MAF bZIP transcription factor F)
- MBP (myelin basic protein)
- MCM5 (minichromosome maintenance complex component 5)
- MSMB (microseminoprotein beta)
- MYC (MYC proto-oncogene, bHLH transcription factor)
- NAV2 (neuron navigator 2)
- NDRG1 (N-myc downstream regulated 1)
- NEFL (neurofilament light chain)
- NFKBIA (NFKB inhibitor alpha)
- NISCH (nischarin)
- NR2F2 (nuclear receptor subfamily 2 group F member 2)
- NREP (neuronal regeneration related protein)
- NUPR1 (nuclear protein 1, transcriptional regulator)
- P4HA2 (prolyl 4-hydroxylase subunit alpha 2)
- PCBP2 (poly(rC) binding protein 2)
- PGD (phosphogluconate dehydrogenase)
- PIM1 (Pim-1 proto-oncogene, serine/threonine kinase)
- PPL (periplakin)
- PPP1R3C (protein phosphatase 1 regulatory subunit 3C)
- RNASE4 (ribonuclease A family member 4)
- RPS4Y1 (ribosomal protein S4 Y-linked 1)
- RTN2 (reticulon 2)
- S100A11 (S100 calcium binding protein A11)
- S100A8 (S100 calcium binding protein A8)
- SERPINB2 (serpin family B member 2)
- SFN (stratifin)
- SIK1 (salt inducible kinase 1)
- SLC6A8 (solute carrier family 6 member 8)
- SOX4 (SRY-box transcription factor 4)
- SPAG4 (sperm associated antigen 4)
- STAT1 (signal transducer and activator of transcription 1)
- SULF1 (sulfatase 1)
- TACC2 (transforming acidic coiled-coil containing protein 2)
- TACSTD2 (tumor associated calcium signal transducer 2)
- TFAP2A (transcription factor AP-2 alpha)
- TMEM45A (transmembrane protein 45A)
- TOPBP1 (DNA topoisomerase II binding protein 1)
- TPM2 (tropomyosin 2)
- TRDV3 (T cell receptor delta variable 3)
- TXNIP (thioredoxin interacting protein)
- WEE1 (WEE1 G2 checkpoint kinase)
- ZFP36L2 (ZFP36 like 2 zinc finger CCCH-type)
